Organism: Homo sapiens
Source: Enrichr library RNAseq Automatic GEO Signatures Human
Set type: genes differentially expressed between conditions of a GEO RNA-seq study

Up-regulated or higher (250):
ARX, SEMA5A, HSP90AB1, MAP1B, COL11A1, NEDD4, MSRB3, TBC1D7, IMMP2L, NRG1, SOX2, ARHGAP29, TCAF1, SHISA9, GSPT1, KIF5C, MALT1, NFIB, SYTL2, TGFB2, SESN3, FUCA1, AKAP12, TTC3, AHNAK2,
NUCLEOLIN, PDIA6, TUBB2B, ZMAT3, TACC1, RBIS, CDC42EP3, TPM1, SYT11, MTRNR2L12, CBX5, IGFBP5, SMS, CYFIP1, NFIX, GOLGA4, ZEB1, SPTBN1, FOXG1, TANC1, CPT1A, LRATD2, ANKRD1, NR2F1, CAV1,
PLK2, MTRNR2L8, PTPN14, NOG, VCL, AJUBA, BUB3, SOX9, CAVIN1, ALPK2, KIF20B, HLA-DRB3, CERKL, LDLRAD2, CENATAC, TUBA1A, LIMCH1, TRAM2, GPR34, CLU, SYNE2, IGF1, ZFP36L1, OLA1, SCD,
MT-ND4, PCSK7, PDE1C, CAPN2, SEPTIN8, DSTN, MCAM, EFNB2, HLA-DPA1, DUT, TLN2, CCND1, NPAS3, NES, CCN1, PPP1CB, SEPTIN11, CALU, TTF2, PLCD3, COX20, TLR7, AMOTL2, DLG1, NUAK1,
SLC4A1, FGFR1, SMC4, TPM2, FAM149B1, MEF2C, SACS, EZR, LRRN3, ADAP2, PRSS23, POP5, MS4A6A, BICD1, DAB2, TPST2, MAP4, FBXO32, NME7, MEIS2, PTN, MIPOL1, CPA4, CENPE, TOP1,
ZFHX4, ARL4C, ASPM, SNRPN, ITM2B, APP, MKI67, UBE2H, GJA1, GPM6B, SCRG1, PXDN, RNF19A, AKAP9, YWHAQ, NECAB1, PRKDC, MYLK, CALD1, TEX2, LIMA1, CAV2, NEXN, LAMA5, HEG1,
SHROOM3, SDC3, WWTR1, MT-CYB, NRCAM, ENAH, RASSF4, RSU1, FZD3, HLA-DRA, FCGR1A, FABP7, SET, ACTC1, CNN3, NASP, CENPF, CCDC152, PCDH19, ODC1, TOX, NLGN4X, ZBTB20, MT-ND5, MACF1,
PAWR, PALM2AKAP2, LPAR6, MEST, TP53BP1, DST, PLTP, CAMK2D, MFAP5, PNN, TMT1B, ASCC3, TCF12, CCN2, HOPX, NIBAN1, KTN1, HNRNPA1, SYNJ2, CDON, PEBP1, HELLS, TEAD1, AP1B1, RRP15,
PALLD, MT-ATP8, EPDR1, MTRNR2L4, CAP2, POU3F2, LIMD1, SPOCK1, CELF2, ITSN1, PAICS, RNASE1, SSX2IP, LRRCC1, PROM1, ENC1, MT-ND6, LHX2, JAM3, BASP1, TUBB, PPP3CA, ITGB8, F13A1, LPP,
SMC6, HLA-DQA1, DPYSL2, CXCL14, RP11-603J24.9, TBC1D8B, SCD5, TCP1, ATRX, KIAA1217, ACTA2, PLAAT3, GPC4, SMARCA1, GNG12, ADAM12, KHDRBS3, VLDLR, MCUB, ATP1B1, SEMA3A, CD59, DIAPH3, CD36, FSTL1

Down-regulated or lower (250):
SAMSN1, CEBPD, FPR1, SNX10, TIMP1, GLRX, PAG1, CCDC71L, EVI2B, PNRC1, GLUL, FKBP15, NEFL, WNT5A, RAC2, SLC31A1, CTSL, PDE4DIP, TLNRD1, NCOA4, KYNU, SERPINB1, PNPLA8, CTSS, STAT1,
COXFA4L3, SLC11A1, BTN2A1, CYP1B1, S100A9, DUSP6, PLCG2, MTHFD2, TGM2, EPB41L3, IL1A, MS4A7, FDX1, TGFBI, PTPN12, SLC7A11, H1-0, ID2, BCL6, OAS1, S100A8, RAP1B, GASK1B, MCTP1, CCL2,
CPM, MRNIP, CHST2, ATP6AP2, SLC41A2, F11R, LITAF, COL1A2, CXCL8, NUMB, TFRC, TXN, FN1, ELL2, SAT1, CYSTM1, IER5, CHI3L1, MMP14, RPS18, EMILIN2, HLA-C, CCL4, ACSL1, SLC43A2,
IFNGR1, SLA, B2M, FCER1G, WTAP, ERO1A, PLAUR, HCK, FNDC3B, NAMPT, BCL2A1, YWHAG, PGK1, SERPINB9, FAM107B, CXCL3, NR3C1, CCL3, RHOQ, CSTB, RAP2C, IL7R, EPSTI1, SIRPA, IL1B,
RCAN1, ADAMDEC1, N4BP1, SLC39A8, QSOX1, STK17B, KCNE3, RNF13, KMO, SLC5A3, LAPTM5, TNFRSF1B, PDCD6IP, MMP9, TLR8, TNFAIP6, CD14, SPP1, CYBB, CLEC4E, IL1RN, PTPRC, OAZ1, GCA, APLP2,
MRPS6, G0S2, TSPAN3, MOB1A, RNF144B, LPL, GNS, NFKB1, LRRK2, NFKBIA, TLR2, WARS1, CCL4L2, CD48, CCL5, SLC16A3, PDE4B, CHCHD2, TMEM38B, MYL12A, CSF2RB, LYZ, CXCL5, LILRB2, MCL1,
NBPF19, MARCKS, SOD2, CD40, CH25H, SDCBP, PLA2G7, PPIF, DMXL2, PTAFR, GSTO1, GPR84, FAM20A, GCLM, DRAM1, RILPL2, NAMPTP1, TNFAIP3, CHMP5, OAZ2, OLR1, INHBA, DSE, MAFB, CD83,
ACSL4, AKR1B1, RASSF5, CLEC7A, NCF2, HIF1A, CEMIP, CTSB, FGR, SLC38A2, CD86, INSIG2, AMPD3, CD44, SLC16A10, IFI6, GCH1, EIF1B, ATP13A3, BEST1, ANXA5, RPS15, IVNS1ABP, FTH1, COX17,
CD38, IL10RA, ADAM10, MT2A, GK, COL1A1, S100B, LIMK2, PIM2, CHIT1, CTSH, MXD1, CD82, FTL, SLAMF7, ADM, IL13RA1, DRAM2, OTUD1, SH3BGRL3, NUS1, ATG10, TMEM50A, CD55, ETS2,
H3-3A, STOM, SRGN, RASGRP1, CXCL1, ATP6V1H, AQP9, CCL7, CEBPB, UBE2D1, MMP7, SPPL2A, LYN, GRIP2, PSMA6, BTG1, GPRIN3, MTF1, PIK3AP1, LCP1, PLSCR1, HLA-B, RPL19, GM2A, ALCAM

Set: Plcg2 Divergent Microglial Trem2-Dependent GSE144120 5
Study: GSE144120
